# CPC005 A549 6H-vorinostat-10.0

Organism: Homo sapiens
Source: Enrichr library LINCS L1000 Chem Pert
Set type: genes differentially expressed after treatment with a drug or compound
Resource: https://clue.io/

Up-regulated or higher (151):
TLE1 RENBP ZSCAN32 COPZ2 APLNR GULP1 MRM1 XK HTR5A CSF2RA MAP3K4 MELK BTF3P11 AKR1C2 PKLR PAPOLB WNT7A ERBB3 IL22RA1 CCKBR ABRAXAS2 FGF7 DSN1 NFIB BMERB1
RETREG2 APBB2 FOSL2 ANXA11 REX1BD MACROH2A1 PTPN21 ACOX3 FZD9 BNIP3 ERG ATP6V0A2 DNMT3L NOTCH1 KCNK10 CACNA1D GTF2H3 ZNF593 NR4A3 CREG1 REEP4 H2AX ATG13 MTMR7 VCAM1
CYP2E1 CCNA1 SDHAF3 NPY COPS7B ZNF586 ALDOB FBN1 SIKE1 DUSP1 EIF3J CUL4B WSB2 HLA-F-AS1 DYRK1B BIRC2 BAX ELK1 COPS8 CLEC16A ADAMTS2 GP6 GSC2 DGCR8 CPNE6
TEDC2 RNH1 F7 CCNJL NCR3 COLGALT2 COL18A1 CCNA2 HNF4A POGLUT2 COQ8A EXOG GADD45A ANKRA2 GHR LSM14A MCOLN1 BABAM2 CRH ASS1 PLXDC1 DST CEP72 PPFIBP1 ANK2
CD3E PPIG ABCF2 NUDCD3 PRKCQ ANAPC5 MAP2K2 APBA1 RADX DBH BCL6 ALDH7A1 NSG2 RASA1 HSPH1 IGHM KCNQ1 KIF18B VWA7 PAGR1 DMTN DNASE1L3 CNOT8 HMOX2 ALAD
EDA2R CNOT3 ANGEL2 CPOX EDNRA CALCRL ITPR2 DDX52 P4HTM FBXO24 PLPBP GNAI2 CSNK1G2 IL1R2 KRT24 PLXNA1 COL1A1 AHCYL2 GYPA GNAI3 DHRS12 GNAQ PSEN1 KRT10 NOLC1
EIF2D

Down-regulated or lower (129):
- AASDHPPT (aminoadipate-semialdehyde dehydrogenase-phosphopantetheinyl transferase)
- ACTN4 (actinin alpha 4)
- ACTR2 (actin related protein 2)
- ADD3 (adducin 3)
- ADM (adrenomedullin)
- AGER (advanced glycosylation end-product specific receptor)
- AHSA1 (activator of HSP90 ATPase activity 1)
- AIMP2 (aminoacyl tRNA synthetase complex interacting multifunctional protein 2)
- ALDOB (aldolase, fructose-bisphosphate B)
- ALX3 (ALX homeobox 3)
- ANKRD12 (ankyrin repeat domain 12)
- APOC4 (apolipoprotein C4)
- ARHGAP25 (Rho GTPase activating protein 25)
- ARHGEF17 (Rho guanine nucleotide exchange factor 17)
- ARHGEF7 (Rho guanine nucleotide exchange factor 7)
- ARID5B (AT-rich interaction domain 5B)
- ASGR2 (asialoglycoprotein receptor 2)
- ATP2A3 (ATPase sarcoplasmic/endoplasmic reticulum Ca2+ transporting 3)
- ATP5PO (ATP synthase peripheral stalk subunit OSCP)
- ATP9A (ATPase phospholipid transporting 9A)
- B3GALT1 (beta-1,3-galactosyltransferase 1)
- BAHCC1 (BAH domain and coiled-coil containing 1)
- BBIP1 (BBSome interacting protein 1)
- BCR (BCR activator of RhoGEF and GTPase)
- BHLHE40 (basic helix-loop-helix family member e40)
- BLK (BLK proto-oncogene, Src family tyrosine kinase)
- BLZF1 (basic leucine zipper nuclear factor 1)
- BMP5 (bone morphogenetic protein 5)
- BNC2 (basonuclin zinc finger protein 2)
- BTBD8 (BTB domain containing 8)
- BTG3 (BTG anti-proliferation factor 3)
- C3 (complement C3)
- CACNA1I (calcium voltage-gated channel subunit alpha1 I)
- CALY (calcyon neuron specific vesicular protein)
- CASKIN2 (CASK interacting protein 2)
- CCDC81 (coiled-coil domain containing 81)
- CCL5 (C-C motif chemokine ligand 5)
- CD81 (CD81 molecule)
- CDHR1 (cadherin related family member 1)
- CDKN1C (cyclin dependent kinase inhibitor 1C)
- CHD3 (chromodomain helicase DNA binding protein 3)
- CHL1 (cell adhesion molecule L1 like)
- CISD1 (CDGSH iron sulfur domain 1)
- CLN3 (CLN3 lysosomal/endosomal transmembrane protein, battenin)
- CYP1A1 (cytochrome P450 family 1 subfamily A member 1)
- CYTH1 (cytohesin 1)
- DAXX (death domain associated protein)
- DCAF8 (DDB1 and CUL4 associated factor 8)
- DDX3X (DEAD-box helicase 3 X-linked)
- DDX43 (DEAD-box helicase 43)
- DGKA (diacylglycerol kinase alpha)
- DMAC2L (distal membrane arm assembly component 2 like)
- DNAH17 (dynein axonemal heavy chain 17)
- DNAI2 (dynein axonemal intermediate chain 2)
- DNAJC4 (DnaJ heat shock protein family (Hsp40) member C4)
- DOCK6 (dedicator of cytokinesis 6)
- DRAM1 (DNA damage regulated autophagy modulator 1)
- DSP (desmoplakin)
- DUSP4 (dual specificity phosphatase 4)
- EDA (ectodysplasin A)
- EHMT1 (euchromatic histone lysine methyltransferase 1)
- EIF4A1 (eukaryotic translation initiation factor 4A1)
- ELK4 (ETS transcription factor ELK4)
- EP300 (EP300 lysine acetyltransferase)
- EPHA4 (EPH receptor A4)
- ERAP1 (endoplasmic reticulum aminopeptidase 1)
- ERGIC3 (ERGIC and golgi 3)
- ERLIN1 (ER lipid raft associated 1)
- EYA2 (EYA transcriptional coactivator and phosphatase 2)
- FAIM (Fas apoptotic inhibitory molecule)
- FAM149B1 (family with sequence similarity 149 member B1)
- FBXO11 (F-box protein 11)
- FDFT1 (farnesyl-diphosphate farnesyltransferase 1)
- FGA (fibrinogen alpha chain)
- FHL2 (four and a half LIM domains 2)
- FTSJ1 (FtsJ RNA 2'-O-methyltransferase 1)
- GABRB1 (gamma-aminobutyric acid type A receptor subunit beta1)
- GNPDA1 (glucosamine-6-phosphate deaminase 1)
- GPR137 (G protein-coupled receptor 137)
- H2BC8 (H2B clustered histone 8)
- H3C8 (H3 clustered histone 8)
- HFE (homeostatic iron regulator)
- HILPDA (hypoxia inducible lipid droplet associated)
- HLA-DMA (major histocompatibility complex, class II, DM alpha)
- HLF (HLF transcription factor, PAR bZIP family member)
- HLTF (helicase like transcription factor)
- JMJD6 (jumonji domain containing 6, arginine demethylase and lysine hydroxylase)
- JPT2 (Jupiter microtubule associated homolog 2)
- KBTBD2 (kelch repeat and BTB domain containing 2)
- KCND3 (potassium voltage-gated channel subfamily D member 3)
- KCTD5 (potassium channel tetramerization domain containing 5)
- KIF14 (kinesin family member 14)
- LIPA (lipase A, lysosomal acid type)
- LOC100170939
- LOC1720
- LPGAT1 (lysophosphatidylglycerol acyltransferase 1)
- MAPKAPK2 (MAPK activated protein kinase 2)
- METRN (meteorin, glial cell differentiation regulator)
- METTL4 (methyltransferase 4, N6-adenosine)
- MOG (myelin oligodendrocyte glycoprotein)
- MPP3 (MAGUK p55 scaffold protein 3)
- NMT1 (N-myristoyltransferase 1)
- NOC2L (NOC2 like nucleolar associated transcriptional repressor)
- NOP56 (NOP56 ribonucleoprotein)
- NOSIP (nitric oxide synthase interacting protein)
- NUS1P3 (NUS1 pseudogene 3)
- NUSAP1 (nucleolar and spindle associated protein 1)
- P2RY13 (purinergic receptor P2Y13)
- PCM1 (pericentriolar material 1)
- POLD4 (DNA polymerase delta 4, accessory subunit)
- PRB1 (proline rich protein BstNI subfamily 1)
- PRDX6 (peroxiredoxin 6)
- PRR15L (proline rich 15 like)
- PUS7L (pseudouridine synthase 7 like)
- RAB3GAP1 (RAB3 GTPase activating protein catalytic subunit 1)
- RAC2 (Rac family small GTPase 2)
- RECK (reversion inducing cysteine rich protein with kazal motifs)
- RFX5 (regulatory factor X5)
- RPAP1 (RNA polymerase II associated protein 1)
- SH3BP5 (SH3 domain binding protein 5)
- SLC19A4P (solute carrier family 19 member 4, pseudogene)
- SNHG20 (small nucleolar RNA host gene 20)
- TMCO1 (transmembrane and coiled-coil domains 1)
- TRMT5 (tRNA methyltransferase 5)
- TSKU (tsukushi, small leucine rich proteoglycan)
- TSPAN4 (tetraspanin 4)
- USP14 (ubiquitin specific peptidase 14)
- XBP1 (X-box binding protein 1)
- ZNF148 (zinc finger protein 148)
